Organism: Homo sapiens
Source: Harmonizome dataset Tahoe Therapeutics Tahoe 100M Perturbation Atlas
Set type: drug perturbation
Association: gene-drug perturbation associations by differential expression of gene following drug perturbation
Measurement: gene expression by RNA-seq

Increased expression (100):
PDE4D, LMO7, PALM2AKAP2, PDLIM5, HMGA2, BCAR3, RASAL2, EFNA5, HERC4, IL1RAPL1, FOXO1, HIVEP2, DOCK5, ST3GAL6, SLC35F3, CD55, ZSWIM6, EXT1, OSMR, DST, POTEF, VCL, ASPH, MSN, EGFR,
ANKRD12, SVIL, ANO1, FNDC3B, INTS6, RAD51B, FTH1, AOPEP, GBE1, TBC1D8, IMMP2L, PALLD, RIGI, KLF5, RPS12, RPS2, AMOTL1, CNTNAP3, DUSP4, SIK3, PICALM, DOCK4, SEMA3C, LAMA5, PLXNA2,
RPL37, IFITM1, HDAC9, ARHGAP21, MT1E, MAML3, TSC22D1, VEGFC, GRAMD1B, RCOR1, MECOM, ZC3H12C, JAG1, SEPTIN9, RNF217, EXOC4, BRIP1, EGR1, IFIT2, ITGA2, CRIM1, CAPRIN2, PITPNC1, ZBTB20, CORO2A,
ARHGEF28, LUZP1, GPR176, CSMD2, MBNL1, RABGAP1L, PLS3, DGKH, MYH9, IFI44L, DDX60L, NCEH1, KYNU, IFI6, SYNE2, DDAH1, NEK7, PCDH1, MCU, PGM3, MICAL2, MCL1, SETX, CDK17, EIF3A

Decreased expression (100):
- TIMP3 (TIMP metallopeptidase inhibitor 3)
- HSPA5 (heat shock protein family A (Hsp70) member 5)
- PTMA (prothymosin alpha)
- EMP1 (epithelial membrane protein 1)
- NAMPT (nicotinamide phosphoribosyltransferase)
- HSP90B1 (heat shock protein 90 beta family member 1)
- TMSB4X (thymosin beta 4 X-linked)
- AHNAK (AHNAK nucleoprotein)
- MEF2A (myocyte enhancer factor 2A)
- FLNB (filamin B)
- ANXA1 (annexin A1)
- S100A10 (S100 calcium binding protein A10)
- CANX (calnexin)
- PGK1 (phosphoglycerate kinase 1)
- H1-0 (H1.0 linker histone)
- ANXA2 (annexin A2)
- GAPDH (glyceraldehyde-3-phosphate dehydrogenase)
- LMNA (lamin A/C)
- RICTOR (RPTOR independent companion of MTOR complex 2)
- RBM39 (RNA binding motif protein 39)
- OGA (O-GlcNAcase)
- ARFGEF2 (ARF guanine nucleotide exchange factor 2)
- GNAS (GNAS complex locus)
- GOLGA4 (golgin A4)
- TRIO (trio Rho guanine nucleotide exchange factor)
- ANLN (anillin, actin binding protein)
- EZR (ezrin)
- MYOF (myoferlin)
- ERO1A (endoplasmic reticulum oxidoreductase 1 alpha)
- KDM3A (lysine demethylase 3A)
- CLU (clusterin)
- SPAG9 (sperm associated antigen 9)
- CAV1 (caveolin 1)
- YWHAZ (tyrosine 3-monooxygenase/tryptophan 5-monooxygenase activation protein zeta)
- ARL6IP1 (ARL6 interacting reticulophagy regulator 1)
- ITGA6 (integrin subunit alpha 6)
- STC1 (stanniocalcin 1)
- NPEPPS (aminopeptidase puromycin sensitive)
- YWHAB (tyrosine 3-monooxygenase/tryptophan 5-monooxygenase activation protein beta)
- DSTN (destrin, actin depolymerizing factor)
- RPS6 (ribosomal protein S6)
- IGF2 (insulin like growth factor 2)
- GARS1 (glycyl-tRNA synthetase 1)
- RLF (RLF zinc finger)
- ESYT2 (extended synaptotagmin 2)
- PODXL (podocalyxin like)
- SERPINE1 (serpin family E member 1)
- MTSS1 (MTSS I-BAR domain containing 1)
- NDRG1 (N-myc downstream regulated 1)
- MORF4L2 (mortality factor 4 like 2)
- TMSB10 (thymosin beta 10)
- DLG1 (discs large MAGUK scaffold protein 1)
- KRT17 (keratin 17)
- SQLE (squalene epoxidase)
- UBE2V1 (ubiquitin conjugating enzyme E2 V1)
- SCD (stearoyl-CoA desaturase)
- ITCH (itchy E3 ubiquitin protein ligase)
- ATP1B1 (ATPase Na+/K+ transporting subunit beta 1)
- MINDY2 (MINDY lysine 48 deubiquitinase 2)
- COPB1 (coat protein complex I subunit beta 1)
- SLC5A3 (solute carrier family 5 member 3)
- IRF2BP2 (interferon regulatory factor 2 binding protein 2)
- KDM5B (lysine demethylase 5B)
- ARID4B (AT-rich interaction domain 4B)
- KIAA1217 (KIAA1217)
- NUCKS1 (nuclear casein kinase and cyclin dependent kinase substrate 1)
- PDK3 (pyruvate dehydrogenase kinase 3)
- LMAN1 (lectin, mannose binding 1)
- RBPJ (recombination signal binding protein for immunoglobulin kappa J region)
- ARF1 (ARF GTPase 1)
- CD44 (CD44 molecule (IN blood group))
- TPT1 (tumor protein, translationally-controlled 1)
- CAVIN1 (caveolae associated protein 1)
- S100A6 (S100 calcium binding protein A6)
- HLA-E (major histocompatibility complex, class I, E)
- HERC3 (HECT and RLD domain containing E3 ubiquitin protein ligase 3)
- BZW1 (basic leucine zipper and W2 domains 1)
- CD99 (CD99 molecule (Xg blood group))
- TKT (transketolase)
- MBNL2 (muscleblind like splicing regulator 2)
- ENO1 (enolase 1)
- MXI1 (MAX interactor 1, dimerization protein)
- YBX3 (Y-box binding protein 3)
- DENND4C (DENN domain containing 4C)
- DPM1 (dolichyl-phosphate mannosyltransferase subunit 1, catalytic)
- VDAC1 (voltage dependent anion channel 1)
- BHLHE40 (basic helix-loop-helix family member e40)
- PJA2 (praja ring finger ubiquitin ligase 2)
- WSB1 (WD repeat and SOCS box containing 1)
- SAMD9 (sterile alpha motif domain containing 9)
- LDHA (lactate dehydrogenase A)
- PKM (pyruvate kinase M1/2)
- SF3B2 (splicing factor 3b subunit 2)
- HOOK2 (hook microtubule tethering protein 2)
- CUL4B (cullin 4B)
- TMEM123 (transmembrane protein 123)
- SYPL1 (synaptophysin like 1)
- ERC2 (ELKS/RAB6-interacting/CAST family member 2)
- KRT6A (keratin 6A)
- RRBP1 (ribosome binding protein 1)

Gene set: Aliskiren_Hs 766T
Aliskiren perturbation in Hs 766T cell line (Tahoe Therapeutics)
